# Investigsting Nf-ĸb S80 Tnfα-Induced GSE117279 1

Organism: Homo sapiens
Source: Enrichr library RNAseq Automatic GEO Signatures Human
Set type: genes differentially expressed between conditions of a GEO RNA-seq study

Up-regulated or higher (250):
ABCA3, ABLIM2, AC006978.6, ACE2, ACSS2, ACY1, ADGRG2, ADGRL3, AFF3, AMOT, ANXA1, AP3B2, ARHGEF16, ARRDC4, ARVCF, ATP2B3, ATP6V0E2, BANP, BCL11B, BCL2, BEX2, C12orf57, CACNA2D3, CADM4, CADPS2,
CAMK1, CAMK2B, CAPN2, CBX7, CCDC50, CCM2, CD24, CD59, CDC14B, CDC27P1, CDH2, CDKN2C, CELF2, CFD, CHSY3, CLDN1, CLSTN2, COBL, COL4A3, COL7A1, CROCC, CSPG5, CXCL12, CYP1B1, DDX59,
DENND2A, DET1, DMTN, DNAH11, DNAI4, DNAJB2, DOP1B, DPY19L2P1, DSC3, DSCR8, EFNA3, ENO2, EPHA10, ERBB4, ESRRB, ETV5, FAM120AOS, FAM174B, FAM20C, FANCD2, FAT3, FBXL16, FGF12, FHL1, FOXA1,
FOXD1, FOXQ1, FXYD6, GADD45A, GAMT, GARIN5A, GLB1L2, GLRB, GNAZ, GPAA1, H1-0, H6PD, HAGH, HCN2, HRK, HS6ST3, HSPB1, IER2, IP6K2, ISM1, ITIH4, ITM2C, KCNB2, KCNH2, KHDC1,
KHDRBS3, KIF1A, KLF4, KLHL22, KRT18, KRTAP19-1, L1CAM, LAMA3, LAMA4, LMO7, LPL, LTBP3, LYPD1, LZTFL1, MAF, MAP2K5, MAP6, MAPK11, MATN2, MAZ, MCTP1, MDGA1, MEIS3, MFSD6, MGAT4A,
MMAB, MMP11, MOAP1, MOXD1, MPPED1, MTCL1, MYD88, MYEF2, MYO5B, MYRIP, NCAM1, NDUFAF3, NELL2, NGRN, NHLH2, NKAIN2, NOXA1, NPDC1, NPTX1, NPTXR, OPHN1, P3H2, PARD6A, PARM1, PARP1,
PDE8A, PDK1, PDZD4, PERP, PIM1, PKP2, PLEKHA7, PLXNA4, PNCK, PNPLA4, PODXL, POLE4, PPP1R14C, PPP2R2C, PRICKLE1, PRSS23, PTMAP5, PTPN9, PTPRD, PTPRM, PXDC1, RAI2, RAMP1, RASGEF1B, RBMS3,
RCAN2, RHBDL3, RHOC, RHOU, RHPN1, RIMS2, RNF182, RNF43, RP11-350O14.18, RPRM, RTN1, RYR2, SCN9A, SEMA3B, SEMA6B, SH3GL2, SKOR1, SLAIN1, SLC22A23, SLC27A2, SLC44A5, SLC48A1, SLC9A7, SMIM10L2B, SMIM14,
SMPD1, SNRPA1, SNTB1, SPINT2, SPON1, SPRY2, SUSD4, SYK, TADA3, TES, THEM6, THUMPD3, TIMP1, TLE2, TLE5, TM7SF2, TMBIM6, TMEM163, TMEM179, TMEM185A, TMEM250, TMEM54, TMEM59L, TMEM8B, TMTC1,
TRAPPC2B, TRIB1, TSC22D3, TSPAN3, ULK2, ULK3, WNT9A, XK, ZFAND3, ZFYVE28, ZNF184, ZNF219, ZNF28, ZNF304, ZNF358, ZNF419, ZNF468, ZNF502, ZNF543, ZNF547, ZNF548, ZNF57, ZNF813, ZNF85, ZSCAN16

Down-regulated or lower (250):
ACADSB, ACLY, ACSS1, AFAP1L2, AKAP10, ALDOC, ALKBH5, ANK3, ANKRD28, AP2B1, AP3D1, ATP2B4, BACE2, BARX1, BCHE, BCL6B, BEX1, BRINP3, BRMS1, C17orf75, CA2, CAND2, CASC3, CCDC137, CCDC47,
CD40, CDC42EP4, CDH1, CDO1, CDR2L, CHCHD10, CHCHD4, CILP2, CLASP2, COIL, COL1A1, COPS3, CPNE7, CRYBG1, CSAG3, CTSZ, CXCL16, DAB2, DARS2, DCDC2, DDHD2, DDN, DDR2, DDX52, DHRS11,
DHX40, DMRTA2, DNAJC12, DNMT3B, DTX3, EAF1, EDA2R, EFHD1, EFTUD2, EHBP1L1, EIF1, ELAC2, EPN2, ERAL1, ERBB2, ESRP2, FAM222B, FAM50B, FBN1, FDXR, FKBP10, FRMD4A, FTSJ3, FZD10, GART,
GAS7, GCDH, GDPD1, GEMIN4, GNA13, GSPT2, GYG2, HOXB6, HPCAL4, HSPA14, HSPA2, HTATIP2, IFI30, IFIT5, IFITM2, IKBKE, INAVA, INTS2, IPO5, IRF7, ITPKB, JCAD, KAT2A, KCNJ2, KCTD7,
KIAA0040, KIF17, KPNB1, LAMB1, LAMC3, LRRC59, LXN, MACROH2A2, MAGEA2, MAGEA3, MAGEA6, MAGEB2, MAGEE1, MARVELD2, MBD4, MCM10, MCU, MED24, MEIOC, METTL16, MFAP2, MID1, MIDN, MIER2, MKRN2,
MKX, MLLT10, MMS19, MPP2, MRPS25, MRPS7, MSH3, MSL1, MTCYBP18, MTMR4, MTNAP1, MYC, MYO19, NAP1L3, NBR1, NCAM2, NEFM, NET1, NID2, NLE1, NLK, NOLC1, NPEPPS, NSF, NSRP1,
NT5C3B, NUDT5, NXN, OXCT1, P3H4, P4HB, PCOLCE2, PDCD6IP, PFKFB3, PFKP, PHF11, PHOSPHO1, PIGL, PIGS, PIGW, PLA2G4A, POFUT4, POLDIP2, PPM1D, PRAME, PSME3, PTER, RABEP1, RAC3, RAP1GAP2,
RASGEF1A, RBSN, RFLNB, RNF135, RNF6, RPH3AL, RPS6KA6, RSAD1, RSU1, RUNX3, SDC2, SEC14L1, SEC23IP, SEPTIN6, SERPINB9, SFRP1, SFTA3, SGCE, SGPL1, SH2D4A, SHMT1, SLC16A5, SLC19A3, SLC25A19, SLC35G2,
SLC4A11, SLC68A1, SLC7A3, SLC9A9, SLF2, SLITRK3, SMURF2, SNAI2, SNX19, SPAG5, SPARC, SPOCK3, SPOP, SRP68, STAG1, STAM, STAT5B, STK24, SUPT6H, TACO1, TAL1, TCEAL3, TCF24, TENM1, THRA,
TLCD1, TOP2A, TPD52L1, TRIB2, TRIM37, TRIM6, TRIM65, TSPAN7, TUBG2, U2SURP, UBP1, UGT3A2, UPF2, UTP6, VAT1, VMA12, WSB1, XPO4, ZMYM2, ZNF433, ZNF462, ZNF492, ZNF804A, ZNF91, ZPR1

Study: GSE117279
